CPC008 HEPG2 6H-vu0418946-2-10.0
Homo sapiens, Enrichr library LINCS L1000 Chem Pert

Set type: genes differentially expressed after treatment with a drug or compound
Resource: https://clue.io/

Up-regulated or higher (129):
AASS ABCA1 ABCA4 ACSBG1 ADAMTS7 ADCY2 ADH5 ADRA2A AK2 AKR1B1 ANXA4 AP3D1 APOC4 APOE AQP1 ARHGEF3 ARIH1 ART1 ASIC2 ASMTL ASRGL1 ATOSB ATP11A ATP2B3 ATP2C1
ATP5F1D ATXN10 BCLAF1 BIRC2 BMP10 C11orf71 CA14 CA4 CACNA1I CACNG4 CACNG5 CANX CAPN10 CARMIL1 CCL25 CCL5 CCR9 CDC40 CDH10 CDH3 CEP76 CEP85 CGREF1 CHD7 CHD8
CHMP3 CHRNA9 CLDN7 COL10A1 COLGALT2 COQ8A CPD CREB1 CST8 CTBP1 CTF1 CTRL CYLD CYP51A1 DDX28 DENR DPYSL3 EHMT1 EN1 EPOR ERG ERLIN1 FAIM FAM234B FBL
FBXL12 FDFT1 FGF5 FOXF1 GABRB3 GNG5 GRN GTF2H3 GZMA HCFC2 HDAC6 HEBP1 HIGD1B HIGD2A HLF HLTF HNF4G HNRNPAB HNRNPH2 HNRNPM HOMER2 HOXA1 HSD17B11 IDS ITPR1
JPT2 LAP3 MVB12B NABP1 NPTN NTRK2 PAN2 PAX4 PLCE1 PPARG PPP3CC PRKAG2 PTK2B RAC2 REEP5 RHOV SH3BP5 SHTN1 SLC14A2 SLC35A1 SLC5A6 SMNDC1 SORBS3 SYNGR3 TANK
TCERG1 TLCD3A UTP14A VAPB

Down-regulated or lower (61):
ACOT13 ADAMTS2 ADGRA2 AGGF1 AGPAT1 AMD1 APOE ASB1 ASMT ATF5 ATP6V1D BCL6 C6orf62 CDC14A CDC45 CHST3 CLCNKB COPB2 CPNE6 CPOX CRYBB1 CTSD CYP3A43 DAXX DLK2
DNAJB1 DOCK9 EED EID1 ELAVL1 EPRS1 FBRS FLJ11292 GNPAT GUCY1A2 H2BC8 HOXD10 HROB HSPH1 IFRD2 LHCGR MELK MTMR7 MYL9 NALF2 NFIB NMRK1 OXCT1 PHC1 PSMD10
RAB27A RMC1 RPN1 ST7 TIMM17B TLE1 TRAM2 WASHC3 ZNF821 ZNF83 ZNF862
